# CPC012 VCAP 24H-BRD-K16290432-10.0

Organism: Homo sapiens
Source: Enrichr library LINCS L1000 Chem Pert
Set type: genes differentially expressed after treatment with a drug or compound
Resource: https://clue.io/

Up-regulated or higher (26):
NOTCH1, CBLL1, ATN1, CCNL2, ZXDB, FN1, PPARG, AKT1, GPER1, CDC25B, FCAR, H4C4, HBB, CYP2W1, NR2C2, ARHGAP33, ACO2, ZXDC, PKP3, IDH2, CDKN2D, NR2E1, CCNA2, ARHGAP32, EIF5A,
CLEC7A

Down-regulated or lower (16):
HTR3A, PRAMEF11, ABCC8, PRAMEF12, CCND2, PPP2R5D, CACNA1I, PTMA, DKK3, PTPRC, CALU, ATP5MJ, HTR2C, NOP14-AS1, BMP15, ODR4
